SLC20A2
Homo sapiens, CM4AI KOLF21J CRISPRi Gene Perturbation Atlas, Harmonizome

Up-regulated genes (252):
KCNAB3, SYBU, COL8A2, GCM1, MAP1LC3C, TNFRSF1B, KCNRG, ABCA4, SLC9A7, NPIPB7, SLC22A16, TMEM86B, EDA2R, OR1C1, NARS2, SPON2, TMEM179, AKR1D1, EXO5, DOC2B, PCDHA6, POM121L2, TRIM33, SYT4, OTP,
KRT86, LRIT3, CLUL1, TMEM221, RIPPLY2, PXDC1, ASIC4, CPB2, KLHL34, FDXACB1, GFRA3, SCRT2, CCDC78, FER1L6, SFTPD, THTPA, LOX, SPEGNB, CHAD, PLCXD3, DNAJB13, POU2AF3, GFAP, CIST1, DUSP13B,
MTIF2, RBM24, S100A14, NUDT18, PBOV1, IQCN, GDF7, TLCD1, RPL3L, EDDM3A, AKAP14, PFN4, NRGN, PGGT1B, PIGZ, FAM180A, TAS1R1, SMG9, HSPA1L, FGF4, LINS1, SCN2A, SEC22B, ALDH3B1, AXL,
UBE2L5, SPHK1, TMED6, RASSF10, NMUR2, ZC3H18, TRPM1, CD163L1, TSPAN1, TSPAN10, ERAP2, ANKRD31, PCDHB6, TMEM132C, PPEF1, CSNK2A3, HSPB2, CATSPERT, CHMP2A, CLEC6A, FABP12, PLB1, MST1, PASD1, C22orf31,
IRF8, SIGLECL1, PLN, ATXN7, CRH, CARD18, C1QL3, CX3CL1, DHDH, DLX4, ROM1, LGALS4, IFIT2, PRICKLE1, HP, RELN, ETNPPL, AARS1, FAM178B, DDX42, ZCCHC12, SHOX, S1PR1, MATN4, YIPF7,
CRYGC, C10orf90, SLC25A39, SPINK9, SLC35B2, ADARB1, PATL2, SIRT5, FMO5, KCNA2, KCNJ9, AQP2, ZBED6, NWD2, PPP1R14C, RAC2, RCOR1, NEUROD2, CCDC38, TTC16, C11orf91, OTOA, IZUMO1, IGFBP1, TLR6,
SPACA9, CARD6, FAM171B, DYNC1LI1, SPAAR, ERFL, MBLAC1, HRC, CEL, TREX2, ECE2, MCM8, ARHGAP20, UBL5, DQX1, FGF11, NUPR1, IL40, B4GALNT1, LITAFD, TP63, ABLIM3, PLEK2, ZGLP1, CHST5,
EBI3, WDR93, YY2, SLCO2B1, CST1, NIBAN3, DAPL1, CRIPTO3, RSPO3, L1TD1, CRYGN, RAPGEF2, MAB21L2, LILRA4, ENOX1, PARP10, SEPTIN12, TULP2, CPLX3, ANKFN1, PHLDA1, SERPINB8, RIMBP2, CD14, ALX4,
ANGPTL3, TMEM81, UCP3, OR2A5, C4BPA, GLB1L, WDR37, MAGIX, ABCA13, FIMP1, DLX3, MYLK4, ZBTB47, MYOCOS, KCNJ15, TMEM187, GK5, KLK14, ASPA, ACOT1, MUCL3, SEZ6L, TTLL10, ZNF326, SMCO3,
ABTB1, GLO1, SERPINC1, QRFP, GAD1, P2RX6, OR56A3, INSM1, TAS2R10, ZDHHC11B, PRSS41, OR52E4, GDF6, HSPA12A, FPR3, TBX18, DDX47, SMARCC1, APOL6, KIF19, CCDC83, SNTN, KLHL33, FXYD2, LURAP1L,
GJD2, UFM1
